Organism: Homo sapiens
Source: CM4AI KOLF21J CRISPRi Gene Perturbation Atlas, Harmonizome

Up-regulated genes (270):
SNX22, SHANK1, NPIPB7, HDLBP, PCDHGA4, KCNH1, OPRM1, ACTL10, JAKMIP2, PDE7B, MAN1C1, KCNJ3, PLA2G3, SPMIP2, SLC22A7, TFEC, CEP295, HPX, KRT17, MGAT5B, NFIX, TNFRSF1B, TDRD1, ZNF765, TRPV1,
SIX2, HCN3, DYNLRB1, ZNF763, FBXO43, CCDC68, ANKRD34A, MMP19, LBHD1, TENT5D, CNTFR, ERFL, ARMCX6, APC, CILK1, CDH26, PARP9, TEX10, PROZ, TMIE, FLACC1, INPP1, ZNF835, SYT11, MXRA8,
CNPY3, UCP1, ZNF334, TMEM229B, PGBD4, PADI1, CEPT1, GALNT15, SLC36A2, PMFBP1, REELD1, CSF1R, CLSTN2, INSL6, PLPP4, PRRT4, MAPK15, DHCR24, KCNJ4, GFY, PEAK3, GRAMD4, UPK3BL2, RRH, H2BC17,
ADRA1A, TMPRSS11A, DDN, CLEC14A, C12orf60, SPATA12, CCDC177, SLC44A5, SLC34A2, GALNT10, CA7, DMRT1, GPR82, CTAGE9, ZNF575, CCN5, LAIR1, SMIM41, MAB21L3, STAB2, USP50, CNTN2, CKM, GJB1, SUN3,
MAPK13, SYBU, SNAP47, IGFL4, LGR5, HRCT1, MYDGF, AZIN2, SLC16A13, LTF, CFAP54, TUBGCP6, PANX2, AARD, SLC12A3, UBE2L5, C3orf22, POMGNT2, ATP6V0A4, MEN1, NAALADL2, EGFL6, LPA, PRAM1, ZNF487,
CDH6, ADGRF4, SPDYE21, SPINT4, C4orf51, DNAAF19, PCDHA11, SULT1A2, NOX1, EDAR, MYBL2, FAM110A, RGPD5, SPIB, RIN2, IER5L, ECT2L, GUCD1, AKR1C1, CEBPA, SPINK6, FAM50A, GPR18, PLA2G10, ZNF684,
CIAO2B, RHCE, TRAP1, XIRP2, CTSO, AIFM3, RSRP1, ALDH1A3, ADRB2, PPP1R10, SCAMP1, XPO5, SPATA6, MYOC, PLA2G2A, PLP2, TEKT5, FAM209A, ACTA1, MED1, HSH2D, ADGRD2, ZFTRAF1, GPR183, LRRC52,
CFAP70, IL23A, NECAB2, VSTM5, ARMC12, PALD1, SH2D7, PDF, ABCB9, KYNU, STX19, TIMD4, CNTNAP3C, MOCS3, LHFPL4, BICD1, CDH15, RHOF, LRCH3, XKRX, C5orf63, AKR1D1, NFE2, HTR3E, WIPI2,
ADAMTSL2, C16orf54, PCDHA3, ZNF324B, TAS2R31, DRC10, PCDH12, HNRNPA1L2, RGPD1, NCF1, EMP1, LHFPL7, CAPG, SPNS2, VWA2, DZIP1L, CMPK2, MS4A12, TNC, NANOS3, LEPR, KLK14, DLEC1, DAND5, PBX2,
BLTP2, ATG7, KLC3, FSTL3, SYNJ2, NUP210, PLK5, FCRLB, PAGE4, SPTB, PCGF6, GDPD3, DYNC1LI1, PNPLA3, C1QTNF7, WDR81, CPNE5, RTN4RL1, PPP6R2, PVRIG, ASGR2, PIK3IP1, ODAD4, P2RX3, TMEM191C,
ZNRF1, UQCRC1, PGLYRP1, SCAF1, COL17A1, TRPM8, INSYN1, H2BC8, OTOA, ADH6, SLC31A2, NPIPA2, NICOL1, HES2, PLPPR5, CYP2E1, PODXL, POMGNT1, EFHB, HYKK

Silenced gene: NOL7
